Organism: Homo sapiens
Source: Harmonizome dataset Tahoe Therapeutics Tahoe 100M Perturbation Atlas
Set type: drug perturbation
Association: gene-drug perturbation associations by differential expression of gene following drug perturbation
Measurement: gene expression by RNA-seq

Increased expression (100):
- HSPA5 (heat shock protein family A (Hsp70) member 5)
- UBC (ubiquitin C)
- GBE1 (1,4-alpha-glucan branching enzyme 1)
- FLNA (filamin A)
- CTNNA1 (catenin alpha 1)
- FMN1 (formin 1)
- EEF2 (eukaryotic translation elongation factor 2)
- ANKRD1 (ankyrin repeat domain 1)
- ICAM1 (intercellular adhesion molecule 1)
- TXNRD1 (thioredoxin reductase 1)
- HSP90AB1 (heat shock protein 90 alpha family class B member 1)
- SLC39A11 (solute carrier family 39 member 11)
- LOC112694756 (uncharaterized LOC112694756)
- MYH9 (myosin heavy chain 9)
- NPM1 (nucleophosmin 1)
- RPS27A (ribosomal protein S27a)
- CXCL8 (C-X-C motif chemokine ligand 8)
- NAV2 (neuron navigator 2)
- IMMP2L (inner mitochondrial membrane peptidase subunit 2)
- HSPA8 (heat shock protein family A (Hsp70) member 8)
- AHNAK (AHNAK nucleoprotein)
- DCBLD2 (discoidin, CUB and LCCL domain containing 2)
- DYNC1H1 (dynein cytoplasmic 1 heavy chain 1)
- TM4SF1 (transmembrane 4 L six family member 1)
- XRCC6 (X-ray repair cross complementing 6)
- HNRNPA2B1 (heterogeneous nuclear ribonucleoprotein A2/B1)
- PPFIA1 (PPFI scaffold protein A1)
- EEF1A1 (eukaryotic translation elongation factor 1 alpha 1)
- ENO1 (enolase 1)
- RASAL2 (RAS protein activator like 2)
- CD44 (CD44 molecule (IN blood group))
- CANX (calnexin)
- GPRC5A (G protein-coupled receptor class C group 5 member A)
- RUNX1 (RUNX family transcription factor 1)
- IL1RAPL1 (interleukin 1 receptor accessory protein like 1)
- STAT1 (signal transducer and activator of transcription 1)
- MCL1 (MCL1 apoptosis regulator, BCL2 family member)
- RPL4 (ribosomal protein L4)
- KAZN (kazrin, periplakin interacting protein)
- CALU (calumenin)
- SQSTM1 (sequestosome 1)
- ACTN1 (actinin alpha 1)
- CLIC4 (CLIC family member 4)
- YWHAG (tyrosine 3-monooxygenase/tryptophan 5-monooxygenase activation protein gamma)
- EMP1 (epithelial membrane protein 1)
- ABL2 (ABL proto-oncogene 2, non-receptor tyrosine kinase)
- ZNF697 (zinc finger protein 697)
- PRELID2 (PRELI domain containing 2)
- UBR4 (ubiquitin protein ligase E3 component n-recognin 4)
- ACTN4 (actinin alpha 4)
- PGK1 (phosphoglycerate kinase 1)
- CTTN (cortactin)
- PCBP2 (poly(rC) binding protein 2)
- CAMTA1 (calmodulin binding transcription activator 1)
- TPM3 (tropomyosin 3)
- EZR (ezrin)
- IGFN1 (immunoglobulin like and fibronectin type III domain containing 1)
- SERPINE2 (serpin family E member 2)
- DNAJC5 (DnaJ heat shock protein family (Hsp40) member C5)
- KLHL29 (kelch like family member 29)
- MELTF (melanotransferrin)
- RANGAP1 (Ran GTPase activating protein 1)
- TNIP1 (TNFAIP3 interacting protein 1)
- HMG20B (high mobility group 20B)
- ARL6IP1 (ARL6 interacting reticulophagy regulator 1)
- PTTG1IP (PTTG1 interacting protein)
- PKM (pyruvate kinase M1/2)
- SEPTIN9 (septin 9)
- NPC1 (NPC intracellular cholesterol transporter 1)
- WDR1 (WD repeat domain 1)
- IL6ST (interleukin 6 cytokine family signal transducer)
- VGLL4 (vestigial like family member 4)
- GNAI3 (G protein subunit alpha i3)
- RHOA (ras homolog family member A)
- FLNB (filamin B)
- LAMP2 (lysosome associated membrane protein 2)
- SENP5 (SUMO specific peptidase 5)
- ANXA5 (annexin A5)
- IGF1R (insulin like growth factor 1 receptor)
- SET (SET nuclear proto-oncogene)
- NBAS (NBAS subunit of NRZ tethering complex)
- NFE2L1 (NFE2 like bZIP transcription factor 1)
- STK10 (serine/threonine kinase 10)
- TRIO (trio Rho guanine nucleotide exchange factor)
- ST13 (ST13 Hsp70 interacting protein)
- CEP250 (centrosomal protein 250)
- DDX5 (DEAD-box helicase 5)
- NEDD4L (NEDD4 like E3 ubiquitin protein ligase)
- NOTCH2 (notch receptor 2)
- SOD2 (superoxide dismutase 2)
- PLOD2 (procollagen-lysine,2-oxoglutarate 5-dioxygenase 2)
- NONO (non-POU domain containing octamer binding)
- RPN1 (ribophorin I)
- BZW1 (basic leucine zipper and W2 domains 1)
- CDK2 (cyclin dependent kinase 2)
- VMP1 (vacuole membrane protein 1)
- PDCD6IP (programmed cell death 6 interacting protein)
- MAFF (MAF bZIP transcription factor F)
- EP300 (EP300 lysine acetyltransferase)
- ASAP1 (ArfGAP with SH3 domain, ankyrin repeat and PH domain 1)

Decreased expression (100):
FN1, GAPDH, ERO1A, RPL35A, FTL, MT2A, GOLGA4, KMT2E, RPS6, JMJD1C, PHLDA1, RBPJ, RNF145, SPARC, CADM1, HSP90AA1, AKAP9, CCNL1, PTMA, VDAC1, ZCCHC7, HELZ, RPS19, RAB7A, IGFBP3,
NLGN1, PFKFB4, SEPTIN7, TAX1BP1, VIM, NOP58, SPAG9, DYRK1A, TRA2A, TOB2, S100A9, S100A6, NDRG1, CHD1, ATP1B3, KTN1, MBNL1, LGALS1, B2M, PRAME, BZW2, TSC22D2, SERPINA3, EYA1, MAP1LC3B,
BMPR2, PDCD10, QKI, HMGA1, ITGB3, RPS14, PIK3R3, RPL11, ENO2, UBA6, RIOK3, CYB5R3, RPLP1, TMTC2, TRA2B, USP3, MAML2, TTC3, LOC102724023, UBE2B, ARID4B, MAML3, ZSWIM6, LUC7L3, UGCG,
RLF, SKIC3, DSTN, CBX3, FMNL2, CHST11, IFITM3, KDM5B, VEGFA, SEC24A, RNF19A, MATR3, GOLGB1, ATF4, RPL36, RAB2A, DPM1, FAM162A, EIF3E, PSMA7, EIF1, COPA, HERC4, PFN1, RPL38

Set: Bisoprolol (hemifumarate)_SK-MEL-2
Bisoprolol (hemifumarate) perturbation in SK-MEL-2 cell line (Tahoe Therapeutics)
